Organism: Homo sapiens
Source: Harmonizome dataset CMAP Signatures of Differentially Expressed Genes for Small Molecules
Set type: small molecule perturbation
Association: gene-small molecule associations by differential expression of gene following small molecule perturbation
Measurement: gene expression by microarray

Increased expression (100):
- ACBD4 (acyl-CoA binding domain containing 4)
- ACYP1 (acylphosphatase 1)
- ADAM17 (ADAM metallopeptidase domain 17)
- AKR1C1 (aldo-keto reductase family 1 member C1)
- ANKRD12 (ankyrin repeat domain 12)
- APBA2 (amyloid beta precursor protein binding family A member 2)
- ATAD5 (ATPase family AAA domain containing 5)
- ATAT1 (alpha tubulin acetyltransferase 1)
- ATF6B (activating transcription factor 6 beta)
- BAHCC1 (BAH domain and coiled-coil containing 1)
- BTBD8 (BTB domain containing 8)
- BTN2A2 (butyrophilin subfamily 2 member A2)
- CALCR (calcitonin receptor)
- CD34 (CD34 molecule)
- CDC25C (cell division cycle 25C)
- CDK20 (cyclin dependent kinase 20)
- CEP97 (centrosomal protein 97)
- CNTFR (ciliary neurotrophic factor receptor)
- CRHR2 (corticotropin releasing hormone receptor 2)
- CTNND2 (catenin delta 2)
- DHRS2 (dehydrogenase/reductase 2)
- DMXL2 (Dmx like 2)
- DNAJB12 (DnaJ heat shock protein family (Hsp40) member B12)
- DNPEP (aspartyl aminopeptidase)
- DYRK3 (dual specificity tyrosine phosphorylation regulated kinase 3)
- EGR1 (early growth response 1)
- EHMT1 (euchromatic histone lysine methyltransferase 1)
- EPOR (erythropoietin receptor)
- FAM110B (family with sequence similarity 110 member B)
- FHL1 (four and a half LIM domains 1)
- FLOT1 (flotillin 1)
- FLRT2 (fibronectin leucine rich transmembrane protein 2)
- FSCN1 (fascin actin-bundling protein 1)
- FSCN3 (fascin actin-bundling protein 3)
- GPR137 (G protein-coupled receptor 137)
- GPRC5D (G protein-coupled receptor class C group 5 member D)
- GRK6 (G protein-coupled receptor kinase 6)
- HEMK1 (HemK methyltransferase 1, mitochondrial release factors N(5)-glutamine)
- HFE (homeostatic iron regulator)
- HIVEP3 (HIVEP zinc finger 3)
- HOXC4 (homeobox C4)
- IDI2-AS1 (IDI2 antisense RNA 1)
- IGHA1 (immunoglobulin heavy constant alpha 1)
- IL6ST (interleukin 6 cytokine family signal transducer)
- IMPG2 (interphotoreceptor matrix proteoglycan 2)
- JAK2 (Janus kinase 2)
- JUN (Jun proto-oncogene, AP-1 transcription factor subunit)
- KAT6B (lysine acetyltransferase 6B)
- KIAA0319L (KIAA0319 like)
- KRIT1 (KRIT1 ankyrin repeat containing)
- LPXN (leupaxin)
- MARK4 (microtubule affinity regulating kinase 4)
- MLXIP (MLX interacting protein)
- MMP15 (matrix metallopeptidase 15)
- MSR1 (macrophage scavenger receptor 1)
- MXD4 (MAX dimerization protein 4)
- NFIB (nuclear factor I B)
- NMT2 (N-myristoyltransferase 2)
- NR2C1 (nuclear receptor subfamily 2 group C member 1)
- NRSN2 (neurensin 2)
- NTF3 (neurotrophin 3)
- NUDT18 (nudix hydrolase 18)
- OGFOD2 (2-oxoglutarate and iron dependent oxygenase domain containing 2)
- PARVA (parvin alpha)
- PDK1 (pyruvate dehydrogenase kinase 1)
- PGAP1 (post-GPI attachment to proteins inositol deacylase 1)
- PGBD5 (piggyBac transposable element derived 5)
- POFUT1 (protein O-fucosyltransferase 1)
- POMT2 (protein O-mannosyltransferase 2)
- PPP2R5B (protein phosphatase 2 regulatory subunit B'beta)
- PRKACA (protein kinase cAMP-activated catalytic subunit alpha)
- PRPH (peripherin)
- PRRC2A (proline rich coiled-coil 2A)
- PTK6 (protein tyrosine kinase 6)
- RAB3IL1 (RAB3A interacting protein like 1)
- RASA3 (RAS p21 protein activator 3)
- RBM19 (RNA binding motif protein 19)
- RUNDC3B (RUN domain containing 3B)
- SCAF4 (SR-related CTD associated factor 4)
- SCAPER (S-phase cyclin A associated protein in the ER)
- SH2D2A (SH2 domain containing 2A)
- SIRT6 (sirtuin 6)
- SLC22A4 (solute carrier family 22 member 4)
- SLC45A2 (solute carrier family 45 member 2)
- SLC52A1 (solute carrier family 52 member 1)
- SLC7A11 (solute carrier family 7 member 11)
- SLCO3A1 (solute carrier organic anion transporter family member 3A1)
- SMIM14 (small integral membrane protein 14)
- SPART (spartin)
- SRD5A3 (steroid 5 alpha-reductase 3)
- SYNJ1 (synaptojanin 1)
- TAF6L (TATA-box binding protein associated factor 6 like)
- TJAP1 (tight junction associated protein 1)
- TNFAIP3 (TNF alpha induced protein 3)
- TNFRSF25 (TNF receptor superfamily member 25)
- XDH (xanthine dehydrogenase)
- ZC3H3 (zinc finger CCCH-type containing 3)
- ZNF204P (zinc finger protein 204, pseudogene)
- ZNF573 (zinc finger protein 573)
- ZNF862 (zinc finger protein 862)

Decreased expression (98):
SP1, PLCXD1, LY6D, CTSV, HIRA, ANKEF1, LRP2, GLI3, EPHA2, AHDC1, OR1D2, CCDC85C, TMC5, VPS33A, XYLT2, GCNT2, MCOLN3, BMP4, IRF1, NAA80, EMSY, CTDP1, HEY2, OR2F1, FAM53B,
ASPSCR1, KLK5, ARID3A, GPR27, TAF13, LYL1, ROM1, PICK1, NACA2, ART1, ANKRD2, CIRSR, RALGPS2, UPP1, ZNF350, BCL2L2, CGA, GNG7, SLC3A1, CDKN2D, RANBP17, VIM, NPFFR1, PLEKHG6, SLC17A2,
SMARCD3, TNFRSF11A, SNAPC2, GCNT1, RTL10, NR1H3, PTPN9, PROCR, JHY, SLC12A6, IFT54, ZNF134, ORAI3, PPP1R14D, RHBDD3, PEX26, CNN2, TFF2, GRTP1, SAA4, KCNMB4, SAYSD1, CDK3, MSI1, SLC35C1,
IL17RA, TPCN1, UBQLN4, H2AC8, TSPAN5, LHX1, RUSC2, CNGB3, FBXO4, IQSEC2, GLB1L, CUL9, ERN2, SCN1B, CD83, P3H1, MANBA, FER, CCP110, LTBP2, LIME1, LRRC37A2, ZNF669

Set: glipizide-1508
